# NOX1 knockdown 96h HEPG2

Organism: Homo sapiens
Source: Enrichr library L1000 Kinase and GPCR Perturbations
Set type: genes differentially expressed after knockdown, knockout, mutation or overexpression of the named gene
Resource: https://clue.io/

Up-regulated or higher (300):
CNOT4, TIMM8A, MCOLN1, KNL1, SMIM8, GRM7, KCNV2, BTBD8, GLRA3, CCT8L2, IRF1, NPC1, EOLA2, DNAJC28, CPN2, DLGAP2, ADGRL1, SYCE1L, NPPC, PRKCE, DMD, DDR1-DT, EMSY, MAPK8, CCRL2,
MLLT10, ANKS1B, MAPK13, CMKLR2, ACTL7B, LOC647070, POU2F2, SOX18, CDH9, ZNF551, ZNF264, USH2A, CCDC40, MERTK, TLE2, GNAI1, MAGEB3, H4C1, PPARD, DNAJB14, LINC00588, PPARA, SIRT5, MED16, RPL37,
OR7C1, ULK4, KLK5, SCARB1, MYO7B, MLNR, CYSLTR1, SEPTIN6, C3orf36, ANKRD36BP2, SUV39H2, SLC4A5, RRH, PREX2, HOXD9, STXBP1, CEBPG, ZMYM5, GPATCH2L, NUDT7, DLGAP1, POLR1HASP, USP53, RPL35A, GRM5,
FAM124B, CADPS, CFAP68, PPCDC, PCDHA10, FOCAD, LZTS1, ADAM28, VPS39, POM121L9P, LRP5L, FABP2, DAP, SYCP1, LMTK2, GPATCH4, TLX2, SPIN2A, GOT1, CEP152, S1PR1, OGFOD2, ZFP69B, PCDH11X, PCGF2,
CXCL2, IZUMO4, ZNF235, PRMT1, H4C7, GUCY2D, TTC9, MORC1, LOC57399, OR1E1, PLIN2, APOC4, UBAP2, MAGIX, TEX41, FDXR, PHF11, ZNF442, FUT7, EHMT2, TLE1, ACSM5, FBXO4, KIF17, TNNI3K,
ACSL6, IQCB1, BTN2A3P, RFX2, ADRB1, KCNA4, RPS2P45, ADGB, NDP, SYT12, IRF5, CRAT, ST8SIA5, TRMT9B, DOC2A, RAD52, CCDC30, RTEL1, SLC6A2, C1orf115, GFOD2, HEXIM1, RGS7, TADA2A, RTF1,
TP53I11, THBS4, MTM1, GALR2, UCP1, TREH, ZNF205-AS1, DOP1B, MRPL41, AQP4, HRH4, RFPL1S, TEP1, SNX13, CNGB1, KCNV1, EIF5B, CYP27A1, LFNG, SHH, RBMY2FP, H3C11, MAPK11, LILRB5, MATK,
MGAT4C, KCNJ5, LOC284244, UCP3, GRIN1, ADAM3A, CHGB, WDR6, RPL27A, SPP2, ARHGEF2, FN3K, OVOL2, CACNA1G, ACSM1, MAGEB4, EPB41L4A-DT, MAPK4, PLSCR2, NPY2R, TIAM2, RIMS2, CYP4A11, LRP2BP, RNF32,
ZBTB10, ARHGAP26, LAMC3, RPL19, ZNF695, IGHG1, MAU2, SIX2, RPL38, FCMR, KLF15, SLC1A3, TRMT11, MYCNOS, PPY2P, SMG1, MYH1, URB1, LOC100507619, IL3, TASL, PBRM1, KCNK15, MARCHF5, SHFL,
CARF, IQCK, GRTP1, SPINT3, SIGLEC6, OGA, CNKSR2, EDA, CRHR1, STK11, ZSCAN5A, RPL13, BRS3, LRIT1, CELA2B, IFT54, ATP1B2, OR6A2, CHD2, TAF7L, KLRC4, EMCN, ZFAND6, SPSB3, RAB30,
ZNF493, CYP11B2, NR2C1, SYNE1, MC2R, TFR2, ACBD4, CARTPT, BAZ1B, VENTXP1, RREB1, SLC6A5, N4BP3, PHF20L1, RAMP1, HRH2, DND1, MBL1P, FAM182B, RIMBP2, SCN9A, SATB2, ACRV1, CYRIA, ADAMTS8,
VIP, ATP5PB, AKIRIN2-AS1, TBCC, LOC646934, LRRC19, FTO, WFDC8, VPS53, PRPS1L1, ZNF571, SERPINB4, TRIP11, ZBTB33, VAV1, RFX3, ADRA1A, CTSG, OR1A2, TTF1, CNTNAP1, CYP2A7P1, MCAT, H4C6, JADE2

Down-regulated or lower (300):
STARD7, USP9Y, C2CD5, LOC79999, CDK5, RBFA, UBE4B, RRM1, GABRA6, NOL8, DHX30, NPY5R, MTHFR, ARMC7, NME1, MIR9-1HG, MPRIP, BORCS8, KBTBD4, SGMS1, PCDH7, GCFC2, SND1, ANXA13, FGF3,
RPL32, MMP11, PCBP3, LINC01565, APOL2, NCAPH2, SYDE1, PIGN, PPIA, RPS4X, HROB, HLA-F-AS1, CCDC51, PACS2, FN1, SSX5, LIMA1, STMN1, LRRC41, SMG5, OSBPL10, IL22, ZKSCAN3, DNAJB12, ZNF384,
CLIC3, C13ORF41, GDE1, NENF, TCL1B, SLC6A15, FBXO41, IL1RAP, LOC100129648, LOC730101, IQSEC2, APH1A, ADISSP, SAP30L, PRDM16, RABEP1, CPNE6, EPB41L1, MLL4, ISG20L2, PDZD7, DUS2, RRP1B, TMEM39A, LRRN2,
AMELY, DNM1, ARHGAP1, KRT3, CREB3, PTPRM, CRYBB2, HRAS, OXCT2, CTNNBIP1, NPHS1, SEMA3B, OR7C2, KRT23, MAP6D1, RUVBL1, INO80B, TRAK2, ADCY8, EEF1A1, CA5B, FBL, SPDL1, PLD1, IVL,
INCENP, MAPKAPK3, WNT16, ASMTL-AS1, NRF1, MSH6, IRAK4, DDB2, PYGO1, COG2, CAAP1, OR1F1, BMI1, MFAP2, PRDM14, ALDH7A1, CEACAM3, RPL23A, CDK4, EXTL3, CERS2, LOC441601, HDAC3, RPLP0, FBXO9,
PAX5, FKBP9, RPS10, ZNF35, TMPO, KIAA1549L, TSC1, SLC22A2, PDIA4, MMACHC, SUPT20H, PIWIL2, ELP4, ZNRF4, JAG1, LRP1, TBC1D29P, SFI1, PARP1, PIGC, RPN1, P4HA1, EMILIN2, EEF1AKMT2, POU3F2,
KCNC4, CST8, UBE2G2, EVI5, ABHD6, RPS23, PSME3, PSMD1, RPLP1, PHC2, LIN7B, LSM14A, KEL, SLC8B1, MAP1LC3C, LPCAT3, PRPSAP2, APIP, NSD3, KAT6A, PRMT2, NRDC, MAGEA8, RECQL5, APPL2,
ZNF510, GRM1, OMD, NOCT, HOXB3, CARD10, PLA2G3, MSRB1, DENND1A, SSRP1, IFT122, B4GALT4, OS9, SLC6A4, SLC35D2, SDHB, NEU2, RPS19, NCR2, RPL41, SZRD1, RPS18, GRM4, CASP7, TUBA8,
NUCLEOLIN, GMEB1, ABCA3, RPIA, VGLL4, PRDM4, NMRK2, BTF3, INSRR, UBL3, SVIL, GRIK5, RPL7, POMC, VCP, CNGB3, PTPN1, STXBP2, HERC4, PIDD1, COPZ1, ANXA2P3, FASLG, CCNL1, REEP5,
TRMT2A, PRAMEF10, GPRIN2, ZFP64, EED, KSR1, KLHL12, EIF2AK1, MAP3K6, TMSB10, OTUD7B, SENP2, CHRNE, FRMD8, DRAP1, ABCF2, PPIL2, RPL7A, KCNJ6, SNRNP40, RPS29, ENTPD2, LINC00312, ST8SIA2, ASAP3,
RPL30, FH, BORCS6, ZMYND11, SACM1L, DISC1, SYT13, CSDC2, ZNF562, CCNP, ZNF639, FUT5, TUBA1A, GLS2, PSMD12, ZNF536, GNB1L, PSMB2, SLC22A1, SMARCC1, DHX16, PZP, IL2, TBC1D10B, LDAH,
DNAJC8, TM7SF3, BLVRA, UBOX5, LGALS3BP, ALOX12P2, NKIRAS2, HCFC1, MAF, RPS6, NUP107, ERP44, BECN1, MVP, HTR6, MUTYH, TUSC2, MPP3, CLDN11, TNFSF8, RPS6KC1, GDF15, OR5I1, TXNRD2, SPR
